# LJP006 MCF7 24H-GSK-1059615-3.33

Organism: Homo sapiens
Source: Enrichr library LINCS L1000 Chem Pert
Set type: genes differentially expressed after treatment with a drug or compound
Resource: https://clue.io/

Up-regulated or higher (103):
- ACKR3 (atypical chemokine receptor 3)
- ALDH1A1 (aldehyde dehydrogenase 1 family member A1)
- ATP9A (ATPase phospholipid transporting 9A)
- BAZ2B (bromodomain adjacent to zinc finger domain 2B)
- BTG1 (BTG anti-proliferation factor 1)
- CALCOCO1 (calcium binding and coiled-coil domain 1)
- CASP1 (caspase 1)
- CCNG2 (cyclin G2)
- CD163 (CD163 molecule)
- CD44 (CD44 molecule (IN blood group))
- CDK5RAP3 (CDK5 regulatory subunit associated protein 3)
- CTDSP2 (CTD small phosphatase 2)
- CTSS (cathepsin S)
- DNAJC12 (DnaJ heat shock protein family (Hsp40) member C12)
- EGR1 (early growth response 1)
- EIF4B (eukaryotic translation initiation factor 4B)
- ERBB2 (erb-b2 receptor tyrosine kinase 2)
- ERBB3 (erb-b2 receptor tyrosine kinase 3)
- FBN2 (fibrillin 2)
- FOXN3 (forkhead box N3)
- FOXO4 (forkhead box O4)
- GAS6 (growth arrest specific 6)
- GNG11 (G protein subunit gamma 11)
- GPNMB (glycoprotein nmb)
- GPR137B (G protein-coupled receptor 137B)
- GRN (granulin precursor)
- GSDMB (gasdermin B)
- H2AC6 (H2A clustered histone 6)
- H2BC5 (H2B clustered histone 5)
- HBP1 (HMG-box transcription factor 1)
- HDAC6 (histone deacetylase 6)
- HLA-E (major histocompatibility complex, class I, E)
- HMOX1 (heme oxygenase 1)
- HNRNPH1 (heterogeneous nuclear ribonucleoprotein H1)
- HSD17B11 (hydroxysteroid 17-beta dehydrogenase 11)
- IER5 (immediate early response 5)
- IFI6 (interferon alpha inducible protein 6)
- IFITM1 (interferon induced transmembrane protein 1)
- IGF1R (insulin like growth factor 1 receptor)
- IGFBP7 (insulin like growth factor binding protein 7)
- IRS2 (insulin receptor substrate 2)
- KDM3A (lysine demethylase 3A)
- KLHL24 (kelch like family member 24)
- LGALS8 (galectin 8)
- LXN (latexin)
- MAGED2 (MAGE family member D2)
- MAP2K5 (mitogen-activated protein kinase kinase 5)
- MARCHF6 (membrane associated ring-CH-type finger 6)
- MARCKS (myristoylated alanine rich protein kinase C substrate)
- MET (MET proto-oncogene, receptor tyrosine kinase)
- MKRN1 (makorin ring finger protein 1)
- MSN (moesin)
- MT1E (metallothionein 1E)
- MT1F (metallothionein 1F)
- MT1G (metallothionein 1G)
- MT1H (metallothionein 1H)
- MT1HL1 (metallothionein 1H like 1)
- MT1X (metallothionein 1X)
- MXI1 (MAX interactor 1, dimerization protein)
- MYC (MYC proto-oncogene, bHLH transcription factor)
- NAV2 (neuron navigator 2)
- NBR1 (NBR1 autophagy cargo receptor)
- NOP53 (NOP53 ribosome biogenesis factor)
- NR1D2 (nuclear receptor subfamily 1 group D member 2)
- NR4A2 (nuclear receptor subfamily 4 group A member 2)
- NRCAM (neuronal cell adhesion molecule)
- OPHN1 (oligophrenin 1)
- PCK1 (phosphoenolpyruvate carboxykinase 1)
- PCMTD2 (protein-L-isoaspartate (D-aspartate) O-methyltransferase domain containing 2)
- PEG10 (paternally expressed 10)
- PIK3IP1 (phosphoinositide-3-kinase interacting protein 1)
- PLCB4 (phospholipase C beta 4)
- PNRC1 (proline rich nuclear receptor coactivator 1)
- PYCARD (PYD and CARD domain containing)
- QPCT (glutaminyl-peptide cyclotransferase)
- RALGDS (ral guanine nucleotide dissociation stimulator)
- RFX5 (regulatory factor X5)
- RPL27A (ribosomal protein L27a)
- RPL38 (ribosomal protein L38)
- RPS11 (ribosomal protein S11)
- SAT1 (spermidine/spermine N1-acetyltransferase 1)
- SGK1 (serum/glucocorticoid regulated kinase 1)
- SH3BGRL (SH3 domain binding glutamate rich protein like)
- SLC16A6 (solute carrier family 16 member 6)
- SMAD3 (SMAD family member 3)
- SNHG32 (small nucleolar RNA host gene 32)
- SOCS2 (suppressor of cytokine signaling 2)
- SOX4 (SRY-box transcription factor 4)
- SPSB3 (splA/ryanodine receptor domain and SOCS box containing 3)
- ST6GALNAC2 (ST6 N-acetylgalactosaminide alpha-2,6-sialyltransferase 2)
- STAT6 (signal transducer and activator of transcription 6)
- SULF1 (sulfatase 1)
- TBC1D9 (TBC1 domain family member 9)
- TBX3 (T-box transcription factor 3)
- TFPI2 (tissue factor pathway inhibitor 2)
- TGFBI (transforming growth factor beta induced)
- THBS2 (thrombospondin 2)
- TNFSF10 (TNF superfamily member 10)
- TXNIP (thioredoxin interacting protein)
- VIM (vimentin)
- WDR45 (WD repeat domain 45)
- YPEL5 (yippee like 5)
- ZNF91 (zinc finger protein 91)

Down-regulated or lower (47):
- PSMC3 (proteasome 26S subunit, ATPase 3)
- CD58 (CD58 molecule)
- SMCO4 (single-pass membrane protein with coiled-coil domains 4)
- SDC2 (syndecan 2)
- FAH (fumarylacetoacetate hydrolase)
- PPIF (peptidylprolyl isomerase F)
- CCNE2 (cyclin E2)
- COL9A3 (collagen type IX alpha 3 chain)
- PGC (progastricsin)
- POLE2 (DNA polymerase epsilon 2, accessory subunit)
- FKBP14 (FKBP prolyl isomerase 14)
- KLHL21 (kelch like family member 21)
- GALE (UDP-galactose-4-epimerase)
- LOXL1 (lysyl oxidase like 1)
- MICALL1 (MICAL like 1)
- SFN (stratifin)
- BAG2 (BAG cochaperone 2)
- PHLDA2 (pleckstrin homology like domain family A member 2)
- CA2 (carbonic anhydrase 2)
- EBP (EBP cholestenol delta-isomerase)
- LAGE3 (L antigen family member 3)
- IDE (insulin degrading enzyme)
- MCM10 (minichromosome maintenance 10 replication initiation factor)
- LTF (lactotransferrin)
- ODC1 (ornithine decarboxylase 1)
- ENDOD1 (endonuclease domain containing 1)
- IDH3A (isocitrate dehydrogenase (NAD(+)) 3 catalytic subunit alpha)
- TFRC (transferrin receptor)
- FABP7 (fatty acid binding protein 7)
- ATP1B1 (ATPase Na+/K+ transporting subunit beta 1)
- GINS2 (GINS complex subunit 2)
- HSP90AA1 (heat shock protein 90 alpha family class A member 1)
- PKM (pyruvate kinase M1/2)
- MYBL2 (MYB proto-oncogene like 2)
- CDK2AP1 (cyclin dependent kinase 2 associated protein 1)
- ATAD2 (ATPase family AAA domain containing 2)
- HSPB8 (heat shock protein family B (small) member 8)
- FAS (Fas cell surface death receptor)
- FEN1 (flap structure-specific endonuclease 1)
- CDC6 (cell division cycle 6)
- S100A7 (S100 calcium binding protein A7)
- LMO4 (LIM domain only 4)
- ENO1 (enolase 1)
- TIPIN (TIMELESS interacting protein)
- SRPRB (SRP receptor subunit beta)
- DHCR7 (7-dehydrocholesterol reductase)
- ACOT7 (acyl-CoA thioesterase 7)
